Rescinnamine
Homo sapiens, Enrichr library LINCS L1000 Chem Pert Consensus Sigs

Set type: genes differentially expressed after treatment with a drug or compound
Resource: https://maayanlab.cloud/sigcom-lincs/#/Download

Up-regulated or higher (247):
AADAC, ABCC3, ABCC5, ACACA, ACAT2, ACKR3, ACSL3, ACTG2, ADGRG2, ADH5, AFP, AHNAK2, AK4, AKAP12, AKR1B10, AKR1C1, AKR1C2, AKR1C3, ALDH1A3, ALDH3A1, ALDH4A1, ALOX5, AMDHD2, AMIGO2, AOX1,
APOA1, APOB, APOC1, APOC3, AQP3, ARHGEF3, ASF1A, BAG2, BCHE, BCL3, BET1, BMI1, BMPR1A, BTG2, C1QL1, C1QTNF3, C1R, C1RL, C7, CAMK2N1, CANX, CARHSP1, CD9, CDCA4, CDH2,
CDH6, CDK14, CDK6, CEACAM1, CES2, CFB, CFI, CHD9, CHRDL1, CLEC2B, CNN1, COG7, COL7A1, CRYBG1, CST1, CST2, CST4, CSTA, CX3CR1, CXCL3, CYP4B1, CYP4F3, CYP51A1, CYTL1, DBI,
DCHS1, DCUN1D1, DENND1B, DES, DHRS2, DKK1, DLD, DLK1, DMBT1, DMTF1, DPYSL3, DSTN, DUSP5, EBP, ECM1, ELF3, ELK3, ELOVL6, EPN2, EPYC, EZR, F5, FABP1, FABP4, FBLN1,
FBN2, FERMT1, FGB, FGG, FHOD3, FLRT3, FOXF1, FST, GANAB, GATM, GINS1, GOLPH3L, GPX2, GYPC, HBB, HLA-DPB1, HMGCR, HMGCS1, HOPX, HPD, HPGD, HSD17B7, IDH1, IDI1, IFI16,
IFITM1, IGF1, IL1RAP, IL1RN, INSIG1, INTS3, IQGAP2, ITGA6, ITGB4, KANK1, KLHL23, KRT13, LAMB3, LBH, LDLR, LEPROTL1, LGALS3BP, LMOD1, LPAR6, LRP4, MATN2, MCL1, MECOM, MEIS1, MEIS2,
METTL18, MIS12, MKKS, MNT, MOXD1, MPDZ, MPHOSPH8, MRPS16, MSMO1, MTMR11, MTTP, MXRA7, MYH11, NINL, NMU, NPIPB3, NPTXR, NR0B1, NR2F1, NRCAM, NSDHL, NTS, ODAM, OSMR, PAN2,
PANK2, PCNA, PDGFC, PDZD2, PGM3, PHF11, PHLDA1, PIP4K2B, PITX1, PLA2G2A, PLCB1, PLEKHM1, PLN, PPP1R3C, PRAME, PRKCA, PRKCQ, PRPF4, PRR4, PSCA, PTGIS, PTHLH, RAB5IF, RBP1, REEP1,
RNF128, RNF167, ROBO1, RPS4Y1, S100A2, SCD, SCNN1A, SELENOP, SEMA3A, SEMA3C, SERINC5, SERPINB2, SLC23A2, SLC24A3, SLC38A1, SLPI, SNX7, SOBP, SORBS1, SORL1, SPARCL1, SQLE, SRPX, ST6GAL1, SYNDIG1,
SYT1, TCF21, TGFB1, TGFBR2, TGFBR3, TIA1, TIMM9, TNFSF10, TPP1, TRAM1, TRIB2, TRPC1, TSPAN8, TXNDC9, WFS1, WT1, YPEL5, ZFPM2, ZNF430, ZNF432, ZNF586, ZNF652

Down-regulated or lower (246):
TFF3, FUT1, NID1, CA4, FIS1, CA12, CD36, POLR2E, TNFAIP6, ERBB2, NID2, NNMT, DCPS, ABCA8, TMEM176A, NAV3, PLK2, CYB5R2, SECTM1, UGT2B17, PTPRN2, ADAMDEC1, CYP27B1, P2RY14, SERPINA1,
PARP2, PCDH9, AKT3, SLC4A4, PLPP3, ST14, EFNB2, SLC75A1, CXCL12, STC2, ACSL1, YKT6, ATF3, ADM, PADI2, NRIP1, PLS3, SPRED2, MICAL2, SWAP70, BAG3, NEK2, CHERP, FTO, POU2AF1,
RBM3, CXCL9, ARPP21, ZBTB18, TIE1, SOSTDC1, TUBB6, STMN2, SDC2, STS, ATP6V1D, CTBP2, NES, NKX2-1, NPRL2, TOB1, EREG, LY75, COBL, SLC17A4, GTPBP8, GLB1L2, TYMP, AP2S1, CORO1B,
MUC4, APOBEC3A, MS4A12, TPBG, BEX3, CHN1, RFTN1, SYNGR2, QPCT, MCTP1, MAGEA3, STX3, CRABP1, PLXND1, GCG, PSMC3, FLI1, MMP9, C4BPA, CDK2AP1, SST, BCL11A, EFHD1, CYP1B1, EEF1AKMT3,
LAT2, PRRG1, MRPS2, KLC2, PCOLCE, RASGRP3, IFT122, CTSG, KLF13, OGFOD3, MUC2, CCNB2, PCK2, GAL, MAGEA12, MNDA, BPIFA1, MAP2K1, GUCA2A, NGDN, ENPP2, CCL8, CCND2, SCGB2A1, SERPINH1,
ARHGAP29, GLT8D2, TPD52L2, TRHDE, ATP8A1, STAT5A, NARF, CPM, CCDC86, AQP8, CYBA, SELL, GABRP, DSG1, MFAP2, RASSF1, PRSS12, PLSCR3, NR1H3, TMEM176B, PRMT5, DPYD, CASP7, MYB, MSX1,
CLC, SFTPA2, PRKAR2B, SIDT2, CPA3, ENPP4, CXCL6, SPINK2, MAP7, HTATIP2, ASRGL1, PELI1, CBFA2T3, UBB, PARM1, TNIP1, TXNIP, CCL19, CD200, OTUB1, DAAM2, IKBKE, NOTCH3, AHSA1, P4HTM,
ESRP1, KCNJ2, SERTAD2, HERPUD1, CCN1, OXA1L, SLC2A3, APLP1, CDC20, NINJ2, P2RX5, AIM2, FCER1A, IMPA2, CTSZ, ACTN1, RTN2, SELENOW, MFAP5, DEPP1, PER2, PAPSS2, CRLF1, CA2, MUC5B,
CD40, RCAN2, ART3, PIGR, ACSM3, EPS15, PDGFRL, LITAF, MAGEB2, TLR4, IDO1, RCAN1, NECAP1, CYB5A, SPINT2, GMPR2, SCGN, ELF5, HACD2, TTC39A, SGK1, APOBEC3B, AXIN1, SORBS2, MBP,
SLAMF7, NOTCH2, ACAA2, LIMCH1, PPME1, CSF2RB, GNG11, PCSK1, DDAH1, RNASE1, EEF1A2, DAD1, CLNS1A, PLAAT3, SCGB1D2, AQP9, MAGEA6, IRAK3, SEL1L3, PPP2R5E, UGP2
